Set: Htt Mutation (HTT exon1  142Q) mouse GSE3248 sample 2284
Species: Mus musculus
Database: Enrichr library Gene Perturbations from GEO
Study: GSE3248
Set type: genes differentially expressed after knockdown, knockout, mutation or overexpression of the named gene
Resource: http://www.ncbi.nlm.nih.gov/geo/

Up-regulated or higher (288):
Rps24, Flot1, Hspd1, Ctnnb1, Bpnt2, Kdelr1, Hnrnph1, Meg3, Gnb2, Pomp, Mlf2, Erh, Jkamp, Rpl37a, Ttc3, Rpl6, Dstn, Pcsk1n, GM19558, Zkscan1, Dynlt1a, Rasa4, Gdi1, Atp6v1g1, Mfge8,
Eno1b, Prmt1, H3f3b, Rpl5, Nnat, Cst3, Ddx39b, Ndufs2, Pcyox1, Xlr3b, Clic4, Nt5dc2, Ndufb5, Atp6v0c, Rps16-ps2, Peg3, Igfbp2, Ndrg4, Kcna1, Uba5, Cd164, Chd4, Ndufb11, Plp1, Rogdi,
Ptgds, Akr1a1, Ctsd, Hk1, Tubb2a, Dennd2b, Stmn4, Rps18-ps6, Clk1, Fmc1, Ddx3y, Hbb-b2, Sncb, H3f3a, Spock1, Rplp0, Brox, Rpl13, Dcn, Ctnnd2, Rplp1, Rnf141, Rbp1, Hsbp1, Calb2,
Scg5, Rpl27a, Slc4a3, Rufy3, Ctss, Psat1, Basp1, Wsb1, Sar1a, Eid1, Rpl8, Gsk3a, Slc22a17, Eef1a1, Rpl41, Cbx4, Rpl3, Atp6v1d, Hsp90ab1, Hsd17b11, Rps23, Ache, Rpl23a, Atp5f1c, Fah,
Tuba1a, Plekha5, Rpl21, Tubb5, Xpr1, Cnbp, Wbp2, Rtn3, Kcnk2, Rps11, Thra, Srsf11, Rps10, Pfn2, Hif1a, 2900097C17RIK, Hsp90aa1, Ppia, Casp3, Celf4, Rbx1, Clptm1, Psma6, Ywhag, Glrx3,
Idh3g, Rad21, GM20341, Itm2c, Gnas, Atp5mk, Ift88, B2m, Actb, Uqcrc2, Prkce, Cirbp, Nsf, Uqcrh, Prkar1a, U2af1, Gap43, Atp6v1b2, Slc7a5, Tmsb10, Tceal9, Ndn, Plekhb2, Arf1, Uchl1,
Mdh2, Myt1, Atxn10, Gapdh, Npc1, Nr2f1, Rpl36, Tmem50b, Bsg, Ly6e, Rpl34, Pkd2, Ndufv2, Ncam1, Rps15a, Gnai3, Nudt3, Cnn3, Mobp, Gm6570, Eif1, Ddx6, Rps2, Rps28, Hbb-b1,
Rhob, Marcks, Acaa2, Atp6v1a, Hdgf, Tuba1b, Polr2m, Psma3, Ehmt2, Rps3a1, Prnp, Skp1, Rpl10a, Igf2, Ubb, Srebf1, Add1, Eef1a2, Rpl19, Ndufc1, Rpl7, Ubc, Ttr, Pgk1, Vps26a, Ly6h,
Ybx1, Pcbp1, Rpl7a, Aqp4, Crebbp, Rac1, Rpl27a-ps4, Tro, Atp1a2, Apod, Rnaset2a, Hprt1, Chchd10, Pabpc1, Rnasek, Rps3, Atp5f1a, Phyh, Tuba1c, Wbp1, Actg1, Fabp7, Gabarapl1, Azin1, Ccng2,
Rpl22l1, Selenot, Rps27rt, Rps26, Tmsb4x, Rps6, Sptbn1, Rasgrf1, Glo1, Calm1, Prepl, Copa, Wdr5, Prdx1, Srsf6, Mbp, Eif4a2, Pabpn1, Maged1, Rpl37, Eif2s3y, Jund, Aldoa, Myl12b, Gm11353,
Rev3l, Mycbp2, Sqstm1, Laptm4a, Zwint, Cd63, Sf3a2, Pkia, Cox5b, Sumo1, Apoe, Timp3, Zfr, Gnai2, Uba2, Rack1, Scx, Enpp2, Timm13, Pgrmc1, Ndfip1, Tra2b, Kl, Clu, Plat,
Macf1, Usp48, Gng3, Ewsr1, Pld3, Anapc5, Uncx, Sez6, Psap, Eif3c, Cript, Alg2

Down-regulated or lower (312):
Napa, Pkp4, Fasn, Cbln1, Itpr1, Cdk16, Prl, Mtss2, Pvalb, Nptn, Trak1, Sptan1, Dipk2a, Pcp4, Prkcg, Ighv7-2, Tspan9, Dnm1, Ldha, Gdf10, Stxbp1, Fam107b, Scg3, Spock2, Slc20a1,
Ergic1, Acot7, Kcnma1, Lgi4, St8sia5, Eef1akmt1, Itgb1bp1, Ghitm, Scd2, Nptx1, Dusp1, Cystm1, Gnai1, Hpcal1, Htra1, Lin7c, Mef2d, Ctdsp2, Washc2, Stmn2, Rflnb, Prkcd, Ptprm, Snap25, Chd7,
Atp2a3, Slc1a6, Gm3724, Svil, Il16, Smarca2, Cplx2, Klc2, Mapre3, Erdr1x, Pclo, Ube2e1, Snap91, Tubb4a, Snrk, Tiam1, Sptbn2, Tlcd4, Pkm, Gpr37l1, Eif3g, Snx3, Arhgap21, Fgf1, Cdk2ap1,
Znhit1, Ece1, Rmdn3, Kctd12, BC017643, Hint1, Erp29, Gm11847, Abcg1, Gstm1, Sema7a, Dvl1, Pfkl, Cog6, Prr13, Itih3, Penk, Nrep, Fnbp1, Cstb, Wsb2, BC094435, Cck, Ppp3ca, Nicol1,
Pagr1a, Syt1, Tff1, Ptpn22, Gh, Plekho1, Tomm7, Mt2, Ccndbp1, Cxxc5, Nkiras1, Csf1r-ps, Inpp5j, Park7, Mbnl1, Cfl1, Mt1, Zbtb46, Rgs8, Ndufa7, Tradd, Stmn1, Kif3c, Ubl3, Hnrnpm,
Eif2s3x, Edf1, Atp2a2, Tex261, Xist, Paqr7, Lsm4, Itfg1, Gnao1, Aco2, Qrich1, Fkbp8, Ntsr2, Strn3, Bcar1, Tagln3, Pacsin1, S100b, Mt3, Ca4, GM19286, Mapre2, Igsf8, Cops9, Gm10845,
Cbx6, Atp6v0e2, Inpp4a, Cd81, Camk2b, Patj, Ociad1, Grb7, Pcp2, Ywhah, Gabrd, LOC674800, Zranb2, Lpgat1, Elovl5, Kdm6a, Ppp1r18, Septin5, Sh3bp1, Rnf145, Prkcb, Timm23, Plk3, Jtb, Arf5,
Gabra6, Jph3, Zranb1, H1f0, Dbi, Scn1b, Saraf, Kitl, Hr, Cacng2, Eno2, Foxo3, Aplp2, Pfkm, Atl2, Tuba4a, Psd, Inpp5a, Dynll2, Cyc1, Sparc, Tle5, Cacna1g, Septin4, Gad1,
Vsnl1, Gpm6b, Neurod1, Ppp1cb, Ndrg2, Calm2, Mtpn, Dbndd2, Zmynd11, Septin7, Ppp1r17, Scoc, Npy, Gm15772, Tmem119, Etv1, Cerk, Ptms, Mir686, Pisd, Id2, AI506816, Ctbp1, Hopx, Abhd16a,
Acyp1, Ppp1cc, Dao, Ank1, Gabbr1, Mapk12, Ptprr, Rab24, Nsg1, Lhx1, Mpp3, Gnb1, Ilrun, Msl1, Tspan7, Qdpr, Nefl, Ddx3x, Retreg2, Crtam, Zic1, Xbp1, Apbb1, Ubp1, En2,
Zmiz2, Htra2, Mapk8ip1, Mybpc3, Rtn4, Fkbp2, Thumpd1, Fbxo45, Grid2, Thy1, Coro2b, Gsr, Gm9292, Arl6ip1, Ski, Calb1, Scn1a, Efna3, Chchd3, Ca8, Pcsk6, Aldoc, Schip1, Plppr2, Pitpnm1,
Rfng, Nomo1, Atp2b2, Myef2, Hagh, Ddx5, Fth1, Stom, Adam11, Rxrb, Ndufv1, Fkbp4, Dnaaf10, Syt2, Stmn3, Ahcyl1, Ckb, Nab2, Itm2b, Slc32a1, Zmat3, Kcnd2, Lrp1, Tspyl4, Nfic,
Rnf19b, Btg1, Kit, Dnaja1, Ndufa13, Fkbp1a, Homer3, Arglu1, Ypel3, Ywhaz, Egln2, Zdhhc14
